Organism: Homo sapiens
Source: Enrichr library Proteomics Drug Atlas 2023
Set type: proteins whose abundance changes after treatment with a compound
Resource: https://www.nature.com/articles/s41587-022-01539-0

Up-regulated or higher (144):
ABHD5, ABTB2, ACSL3, ALAS1, ALG13, ANAPC16, ANKRD36C, APOBEC3B, ARAP2, ARHGEF37, ATP5PF, BANF1, BCAS2, BID, BLOC1S2, BPTF, C7, CALM2, CCDC43, CCDC57, CELSR3, CLTA, CNTNAP3, COA4, COL6A3,
COMMD8, COQ4, COX19, COX5A, CPT1A, CYP24A1, DBI, DCHS2, DCTPP1, DHRS3, DLEC1, DNAH6, DOHH, DPH7, ELF3, EPB41L1, ERH, ERVK3-1, F13A1, FAM89A, FGG, FYN, GATC, GCSH, GDF15,
GEMIN7, GEN1, GID8, GINS2, GLRX, GLRX5, HAS3, HEMK2, HINT2, HMCN1, HMGCR, HNRNPA1, HYPK, ID1, IP6K2, JPT1, KAZN, KIAA0586, KIF18B, KLK6, LOXL2, LPCAT3, LYPLA2, MCFD2, METTL9,
MID1IP1, MKRN1, MRPL12, MTPN, MXRA7, NDUFAB1, NDUFS8, NFU1, NKAPD1, PABPC1, PET117, PFDN1, PFDN5, PFDN6, PGK2, PKM, PLIN2, POMP, PPCDC, PRDM16, PRELID1, PRELID3B, PRKCH, RPGR, RPL36A,
RPLP1, RPLP2, S100A14, SCD, SEC14L1, SEMA7A, SHB, SIMC1, SMIM26, SNTB1, SOX7, SPC24, SRI, STMN3, TACSTD2, TIMCC, TIMM13, TINAGL1, TMEM135, TMSB10, TNNC2, TOMM5, TOX2, TRMT112, TTC31,
TTC39B, UBE2C, UBE2G2, UBE2L6, UBL7, UBQLN1, UBQLN4, UNC80, VCAN, VSIR, XIRP2, XTBD1, ZNF100, ZNF114, ZNF227, ZNF263, ZNF296, ZNF839, ZNRD2

Down-regulated or lower (144):
- AASS (aminoadipate-semialdehyde synthase)
- ACE (angiotensin I converting enzyme)
- ACSL6 (acyl-CoA synthetase long chain family member 6)
- ADAMTS7 (ADAM metallopeptidase with thrombospondin type 1 motif 7)
- ADCY10 (adenylate cyclase 10)
- AGPAT1 (1-acylglycerol-3-phosphate O-acyltransferase 1)
- ALG10B (ALG10 alpha-1,2-glucosyltransferase B)
- ALG12 (ALG12 alpha-1,6-mannosyltransferase)
- APC (APC regulator of Wnt signaling pathway)
- ARG2 (arginase 2)
- ARID3A (AT-rich interaction domain 3A)
- ARSK (arylsulfatase family member K)
- ATE1 (arginyltransferase 1)
- AZGP1 (alpha-2-glycoprotein 1, zinc-binding)
- BAHCC1 (BAH domain and coiled-coil containing 1)
- BAIAP2 (BAR/IMD domain containing adaptor protein 2)
- BDH2 (3-hydroxybutyrate dehydrogenase 2)
- BMPR1A (bone morphogenetic protein receptor type 1A)
- CACNA1E (calcium voltage-gated channel subunit alpha1 E)
- CALHM2 (calcium homeostasis modulator family member 2)
- CD63 (CD63 molecule)
- CDKN1A (cyclin dependent kinase inhibitor 1A)
- CERS4 (ceramide synthase 4)
- CFAP54 (cilia and flagella associated protein 54)
- CHKB (choline kinase beta)
- CNEP1R1 (CTD nuclear envelope phosphatase 1 regulatory subunit 1)
- COL11A1 (collagen type XI alpha 1 chain)
- COL17A1 (collagen type XVII alpha 1 chain)
- CPE (carboxypeptidase E)
- CPLANE1 (ciliogenesis and planar polarity effector complex subunit 1)
- CRELD1 (CRELD disulfide isomerase 1)
- CTDSPL (CTD small phosphatase like)
- DEDD (death effector domain containing)
- DHRSX (dehydrogenase/reductase X-linked)
- DKK1 (dickkopf Wnt signaling pathway inhibitor 1)
- DMD (dystrophin)
- DNASE1L1 (deoxyribonuclease 1 like 1)
- DOLPP1 (dolichyldiphosphatase 1)
- DSTYK (dual serine/threonine and tyrosine protein kinase)
- DUSP4 (dual specificity phosphatase 4)
- ENO1 (enolase 1)
- ENTPD2 (ectonucleoside triphosphate diphosphohydrolase 2)
- FAM171A1 (family with sequence similarity 171 member A1)
- FBXL14 (F-box and leucine rich repeat protein 14)
- FGF2 (fibroblast growth factor 2)
- GAS2L1 (growth arrest specific 2 like 1)
- GAS6 (growth arrest specific 6)
- GFER (growth factor, augmenter of liver regeneration)
- GJC1 (gap junction protein gamma 1)
- IFIT1 (interferon induced protein with tetratricopeptide repeats 1)
- INPP5J (inositol polyphosphate-5-phosphatase J)
- INVS (inversin)
- IRF9 (interferon regulatory factor 9)
- ITPKA (inositol-trisphosphate 3-kinase A)
- JPT2 (Jupiter microtubule associated homolog 2)
- KCTD18 (potassium channel tetramerization domain containing 18)
- KLHL24 (kelch like family member 24)
- KMT2B (lysine methyltransferase 2B)
- KSR2 (kinase suppressor of ras 2)
- LEPROTL1 (leptin receptor overlapping transcript like 1)
- LRFN1 (leucine rich repeat and fibronectin type III domain containing 1)
- LYSMD2 (LysM domain containing 2)
- MAP2 (microtubule associated protein 2)
- MAP3K1 (mitogen-activated protein kinase kinase kinase 1)
- MEX3C (mex-3 RNA binding family member C)
- MKNK2 (MAPK interacting serine/threonine kinase 2)
- MNT (MAX network transcriptional repressor)
- MPZL2 (myelin protein zero like 2)
- MT1E (metallothionein 1E)
- MT2A (metallothionein 2A)
- MYH13 (myosin heavy chain 13)
- NAB2 (NGFI-A binding protein 2)
- NLGN2 (neuroligin 2)
- NPHP3 (nephrocystin 3)
- NR1D2 (nuclear receptor subfamily 1 group D member 2)
- NR4A2 (nuclear receptor subfamily 4 group A member 2)
- PCGF3 (polycomb group ring finger 3)
- PCLO (piccolo presynaptic cytomatrix protein)
- PEBP1 (phosphatidylethanolamine binding protein 1)
- PHYKPL (5-phosphohydroxy-L-lysine phospho-lyase)
- PIAS3 (protein inhibitor of activated STAT 3)
- PLAUR (plasminogen activator, urokinase receptor)
- PLEKHA6 (pleckstrin homology domain containing A6)
- PLPP3 (phospholipid phosphatase 3)
- PMS1 (PMS1 homolog 1, mismatch repair system component)
- PPARD (peroxisome proliferator activated receptor delta)
- PPP1R2 (protein phosphatase 1 regulatory inhibitor subunit 2)
- PPP1R26 (protein phosphatase 1 regulatory subunit 26)
- PRKCQ (protein kinase C theta)
- PRKRIP1 (PRKR interacting protein 1)
- PRMT6 (protein arginine methyltransferase 6)
- PTPRB (protein tyrosine phosphatase receptor type B)
- PXK (PX domain containing serine/threonine kinase like)
- PYGO2 (pygopus family PHD finger 2)
- RAB11FIP4 (RAB11 family interacting protein 4)
- RAB27B (RAB27B, member RAS oncogene family)
- RARG (retinoic acid receptor gamma)
- RBL2 (RB transcriptional corepressor like 2)
- RGN (regucalcin)
- RHBDF1 (rhomboid 5 homolog 1)
- RXRA (retinoid X receptor alpha)
- RXRB (retinoid X receptor beta)
- RXRG (retinoid X receptor gamma)
- RYK (receptor like tyrosine kinase)
- SIX5 (SIX homeobox 5)
- SLC16A6 (solute carrier family 16 member 6)
- SLC20A2 (solute carrier family 20 member 2)
- SLC25A23 (solute carrier family 25 member 23)
- SLC25A37 (solute carrier family 25 member 37)
- SLC30A6 (solute carrier family 30 member 6)
- SLC44A1 (solute carrier family 44 member 1)
- SMIM19 (small integral membrane protein 19)
- SNRPC (small nuclear ribonucleoprotein polypeptide C)
- STARD5 (StAR related lipid transfer domain containing 5)
- STK16 (serine/threonine kinase 16)
- SUSD2 (sushi domain containing 2)
- TFCP2L1 (transcription factor CP2 like 1)
- TFDP2 (transcription factor Dp-2)
- TM7SF2 (transmembrane 7 superfamily member 2)
- TMEM120A (transmembrane protein 120A)
- TMEM200A (transmembrane protein 200A)
- TMEM41B (transmembrane protein 41B)
- TP53I3 (tumor protein p53 inducible protein 3)
- TPM1 (tropomyosin 1)
- TPM4 (tropomyosin 4)
- TRAM2 (translocation associated membrane protein 2)
- TRIM24 (tripartite motif containing 24)
- TRIM38 (tripartite motif containing 38)
- TRIM8 (tripartite motif containing 8)
- TSPAN3 (tetraspanin 3)
- TTLL4 (tubulin tyrosine ligase like 4)
- UBTD2 (ubiquitin domain containing 2)
- VIM (vimentin)
- VPS37C (VPS37C subunit of ESCRT-I)
- WASF3 (WASP family member 3)
- WDR25 (WD repeat domain 25)
- WHR1 (winged helix repair factor 1)
- WIPI1 (WD repeat domain, phosphoinositide interacting 1)
- ZDHHC8 (zDHHC palmitoyltransferase 8)
- ZNF184 (zinc finger protein 184)
- ZNF428 (zinc finger protein 428)
- ZNF675 (zinc finger protein 675)
- ZNF780A (zinc finger protein 780A)
- ZSCAN32 (zinc finger and SCAN domain containing 32)

Gene list: Bexarotene
